Organism: Mus musculus (genes given as human orthologs)
Source: Harmonizome dataset RummaGEO Gene Perturbation Signatures
Set type: gene perturbation
Association: gene-gene perturbation associations by differential expression of genes across RNA-seq samples from NCBI GEO
Measurement: gene expression by RNA-seq

Increased expression (1178):
OAF, BMP1, SLC16A10, LARP4B, CHCHD4, IRAK3, IFNGR2, SEMA7A, RHOC, ARHGAP24, IL1B, CD83, ADAR, RIN2, RAB11FIP1, TBC1D15, NCF1, PMAIP1, GGTA1, STAP1, FABP4, TFG, BTG2, PDE1B, SCO1,
IRAK2, GSR, KANSL1L, RNF2, DYNC1LI1, AGFG1, BNIP3, RGS9, MS4A4A, HBEGF, CD48, SLC67A2, UBE2F, DENND5A, HSPA1L, CD40, PLEKHA5, KPNA4, NUPR1, SNAPC1, WDFY1, PSMC2, RAPGEF2, WHAMM, CDC14A,
LRP12, CD33, VASP, HMGCR, ATP10A, ZC3H12C, NTNG2, HRH4, TRIM35, UBAP1, PHLDA1, IPO5, PITPNC1, HEATR9, ST13, SLC15A3, C3orf80, LCP1, OSM, RNF114, SLC20A1, RSAD2, SCIMP, CD86, RETREG2,
CLTRN, LRP11, CFLAR, CLN8, DIP2C, TSPAN3, CSF3R, TLNRD1, TNFAIP2, STAT4, PTX3, SOCS3, C21orf91, OSER1, CHMP5, ITPA, DCBLD2, TSKU, ZHX2, TIPARP, NPEPPS, DDX24, TLR7, BLNK, MMP14,
ACOD1, SOD2, TMEM170B, ZNF800, STAT3, UBE2Z, ASF1A, GHITM, TRIM25, SGPL1, NUP98, SLAMF1, MTDH, PECAM1, HGSNAT, SH2B2, STAT5A, SPIC, POLM, MAP2K4, M6PR, TET2, CCL22, MXI1, SEC23B,
ZC3HAV1, AZIN1, CCL5, KEAP1, SMG7, CTNNB1, TNF, DRAM1, SIAH2, CNTN2, KIF3C, RUBCNL, HK2, TOR1AIP2, MARCKSL1, LONRF1, LMO4, DNAJC2, C9orf72, DTX4, HNRNPLL, PLXNA1, ATP1B3, ARMCX6, OPTN,
ARHGAP28, SGK1, MIEF1, LY75, GTF2E2, DDX11, ADGB, ITGA9, ANKRD12, DNAJA2, UBE2R2, PTAFR, EIF3B, GALNT6, PLPBP, VPS37C, IRF7, GPHN, AHR, PER2, PPFIA3, IL15RA, RASA2, SIPA1L1, FZD7,
RNASET2, IFIH1, APAF1, COL11A2, USPL1, CA14, FGFBP3, TNIP3, ATP11A, IGBP1, XAF1, DNAJA4, NOS2, RBPMS, PTTG1, FRMD6, SLC25A37, DST, IFNAR1, TMEM63B, CIART, TNIP2, NONO, CBLB, IMPACT,
TAX1BP1, TPGS2, F10, SLC22A4, CLK4, MBNL2, PRDX5, FEM1B, PLA2G7, UACA, LATS1, MFHAS1, LYN, GFI1, PIP5K1A, SAP130, PLK2, LANCL2, BRAF, TMEM123, MAP9, PSMD10, PTPN1, ITPRID2, JAG1,
C11orf16, N4BP1, EAF1, USB1, STAM2, ASS1, SESN2, CD80, NPLOC4, LGMN, OR6K6, COXFA4L3, CSRP1, FOXP4, HSPA1A, EZR, CEBPD, EMD, AP3B1, EDEM2, PTCH1, SLC4A11, STX6, ATF4, GLYR1,
GYS1, KDM4A, TRAF3, UBXN2A, VTA1, ODC1, H3-3B, NABP1, MTMR7, ST3GAL1, RAB8B, SBDS, TBC1D9, ZC3H11A, ANXA5, SPTY2D1, IER3, LCN2, SOAT1, RNASEL, CD247, POFUT1, RASA4, IL7R, FYB1,
SNN, TRIM36, TMEM184B, RIPK2, NOD1, POGLUT1, LAMC1, ALCAM, ABCC1, UGCG, INTS12, HAX1, MARF1, IDO2, ALKBH5, LARP1B, NPC2, MAX, RTRAF, THBS1, CEACAM18, MYCL, RFFL, TRPC4AP, BAHD1,
SLC25A10, BHLHE41, FAM53C, HLA-DQA1, SLC39A14, SNTB2, ZDHHC5, ZNF703, CABLES2, CDH10, THAP4, SPDL1, KPNA3, AKR1A1, CDK5R1, TOR1AIP1, SRC, SLAIN2, PATL1, PAF1, MAPK6, CCL2, RPS6KC1, TNFSF15, SLC7A11,
SORL1, SLC44A1, TSPOAP1, SRGN, ELL2, RCL1, PPFIBP2, PLPP1, UBE2S, SLC38A1, ARRDC4, PTPN11, MCOLN2, NFAT5, PDE4B, CST7, DNAJB2, NFIL3, RYBP, OSGIN2, HLF, BLOC1S4, GSS, TNFRSF8, TRAF2,
BAG1, MRPS6, SLC25A22, FAM114A1, AFP, RBM7, SMCR8, NDEL1, ATP6V1H, CEBPB, DNAJB4, FLNB, LIN54, TMSB4X, ILF3, HIVEP3, RAB22A, ITGA2B, GCLM, MYH7B, RAB3GAP2, FBXW11, ORAI2, RIMS3, TRPM4,
METTL6, TRPA1, PRKAR2B, ETNK2, SLC3A2, NR4A1, RIC1, SAMD8, DGKH, FBXO38, SNRNP35, PLN, RAC3, PLCL2, LAYN, GAS2L3, IL6, RNF24, DHX40, FAS, DNAJA1, TMC8, KLF9, ZFAND2A, HIF1A,
SRXN1, SYK, CCR4, PSD, ST3GAL5, SH3BGRL2, PHF13, KDM6B, PSMC4, FXR2, AGO3, SLC7A8, TBC1D1, ZFR, TANK, CCRL2, MACO1, IL1RN, GLA, ZNF496, RUSC2, CDKN1A, ZNF653, INO80D, CHMP4B,
FAM20C, DNAJB6, STK40, SLC49A3, CHRNB2, HSPH1, ADORA2B, HACD3, COL4A3, MARCHF1, GLIS3, IFFO2, ANXA1, XYLT2, PLAGL2, TNFSF9, TMA16, P4HA2, TATDN2, FILIP1L, KMT5A, RIOX2, C5orf15, SLX4IP, FUT8,
IST1, B4GALT5, MRPL52, RNF19A, PSMD2, SEC14L1, PRELID3B, BATF, CDC42EP2, TNFAIP3, FAM219A, PGPEP1, ARAP1, H3-3A, NR4A2, HMGN3, ATP6V1D, BLCAP, BCL10, SNX18, HIBADH, IL1A, SASH1, RAB9A, INSIG1,
ARL8A, DACT2, RAPGEF5, ANKIB1, UBE2A, STX11, NCKAP1L, PSMD8, HELZ2, MTMR14, TDG, MSR1, HSP90AA1, ACSL1, CDK17, HMOX1, SLC16A6, SAV1, ABCA1, ABRACL, REST, SPTLC2, IGF2BP2, CIPC, MERTK,
TXNL1, PERM1, SYNE2, SUDS3, TAL1, DNAJB1, FAM204A, CACNG8, NDUFS4, AHSA1, ETV3, CLVS1, LACC1, MDM2, TXLNB, RAB21, VEZF1, SYNPO2, TOLLIP, VCAM1, ITPR2, KREMEN1, CHORDC1, MALT1, SEPHS2,
DNAH17, PSMA5, FAP, PTP4A1, RHOB, CPNE1, PLAUR, PABPC1, ME1, EPS15L1, IL2RA, IL12A, PHLPP1, CSRNP1, ATP6V1E1, FLRT3, CSRNP2, PPP2R2D, AXL, CRLF3, HILPDA, RAB10, RNF19B, POU2F2, LDHA,
DYRK2, CD38, C19orf12, TGIF1, TPM4, CAV1, AKT1S1, EHD4, MXD1, SH3BP5, STARD3, TICAM2, PALLD, PTGS2, ARG2, SIK3, VPS37B, IL17RA, VIPAS39, STOM, PRDX1, GPR157, NCOA7, LITAF, PGAM1,
EXT1, PNP, WDR48, ABCC5, BCORL1, ADGRE1, GOLGA5, GCH1, MOCS1, PGF, IRS2, GNG12, ZDHHC6, LIMS1, AFG3L2, CCND2, MTHFD1L, GFPT1, RELB, GLIPR2, TNFRSF1B, CHPT1, ATF3, ZBTB2, IGFBP4,
CRTC2, FOXP1, PTGES, SLC2A1, VEGFA, GPC1, MAP2K3, SURF4, BIRC2, HAT1, CXCL16, NASP, ZNF263, ZRANB3, VASH1, ATXN7L1, TMEM202, CRY1, XCR1, MIER3, RNF214, COMP, TMEM200B, BRWD1, KTN1,
MS4A14, FBXO30, CNKSR2, CLDND1, MECP2, SERPINE1, TENM4, IL18BP, MAFF, SMOX, FTH1, TTC39C, WSB1, PIK3AP1, ZNRF1, LY9, PSAT1, MAP4K4, PCBP2, EIF4G2, HSPBAP1, NECTIN2, FSCN1, CLIC4, MMP12,
DNAJC1, ALDH1B1, SPRYD7, MSANTD3, SLCO3A1, IL10, TMEM132A, MDFIC, KDR, ING1, ZWINT, ALAS1, SLAMF7, PSMD7, TXN, NLGN2, PPT2, RPS6KA2, HNRNPM, TBL2, ITGA5, RABGEF1, MARCHF5, ZBTB18, RABGAP1L,
DDA1, BFAR, PRKAR1A, SDE2, TRAF1, EHD1, PTPRE, ISG15, NAPEPLD, ERN1, PIK3R5, HMGCS1, FABP3, ITPRIP, DLEU7, CHGB, NUP50, ELP5, OR10X1, INHBA, ARIH2, FNIP2, JAK2, FCER1G, WDR59,
PPP2CB, GCLC, SQSTM1, ODAD4, NR1H3, PI4K2A, AGTRAP, ANKRD33B, USP15, MAPKBP1, SVBP, TRIM13, ABTB2, TPX2, ADRA1D, ABR, PLEK, SDC4, VCAN, RMC1, DIAPH1, ADGRG6, IKBKG, DHRS3, RBPJ,
EDNRB, BHLHE40, TSC22D2, FAM20B, TP53INP2, HDC, EBI3, DCK, ASCC3, PIM1, MEFV, ADHFE1, GAB2, CYTH3, CMTR1, LAD1, RHOQ, TES, HSP90AB1, GPR85, RGS1, DNMT3A, PCGF3, TTLL2, GABARAPL1,
ANP32A, AEBP2, ENPP2, CHST11, NFKB1, NF1, MPG, P2RY2, TENT5C, POLD3, COPA, ARF4, TPM1, MAP2K1, CMPK2, ADPRM, JMJD6, TMEM38B, CCL24, BTLA, GSTT4, DTNBP1, SEMA4F, CNPPD1, MX1,
EDN1, OSTF1, BASP1, NLRP3, SOWAHC, GPD2, GRAMD2B, GRB2, IL27, FOSL1, FPR1, CCR7, GPR31, FZD1, ADM, AMPD3, MICALL2, TOR3A, RNF135, TNFAIP6, XIRP1, TMEM39A, ESD, FOSL2, ITGAM,
SDC1, HDAC1, NUP88, MLLT6, CHRNA2, NFKBIE, RFTN1, SLC5A3, TMEM171, LMBRD1, RTN2, TMCC3, TXNRD1, LARP1, CASP7, BEND7, RCSD1, PARP12, CCNE1, NIT2, REXO4, PPDPF, DUSP4, QRICH2, LHX2,
RAB20, AGRN, ZFAND3, C11orf71, EEIG2, SLCO4A1, RIOK3, PPP4R1, G6PD, ACOT7, LRRC75A, UNC119B, PLEKHM3, SLC11A2, PTGR3, RNF128, NUB1, GPR18, HTR2A, RASGRP1, MSN, RNF4, GCK, FBXO28, NSD3,
SPACA6, DHX58, ATP6V1C1, CA13, SEMA4A, MCAT, SLC7A2, SLC40A1, GADD45A, SLC31A2, NFKBIL1, USP25, LIPG, BCKDHB, GDE1, ENO2, UBE2J1, TLK2, ST3GAL3, TRAM2, LONRF3, C18orf54, PPP1R15B, ZDHHC18, GRAMD1A,
KLF16, TARM1, MTUS1, MARCO, PSMD11, AOAH, ZFP36, ZNF319, P4HA1, LPAR1, ECI2, PEDS1, TDRD7, PDZD11, MAB21L3, SUCO, ARID3A, LRFN1, IL23R, MBD2, DUSP5, KLHL30, SPINT2, ITSN1, NFKBIB,
MAFG, TRAF6, RAC2, E2F5, JAK1, PIK3CG, NT5C3A, CD274, DAAM1, SLC9D1, BCL2L11, JARID2, KIAA1328, ARL5B, MPP1, NCOA5, AFF4, RND3, NIBAN2, VTI1A, COX17, TICAM1, HCAR2, PPME1, PCID2,
PILRA, PSMA6, TBC1D23, DDIT4L, AQP9, DENND4A, HIF3A, CLEC4E, IFIT2, RHOF, REPS1, ST7, PTPN12, MMP13, PELI1, TXNDC17, LRRFIP2, STARD7, ACP2, IFRD1, PTK2B, ILDR1, VGF, DUSP16, FNDC3A,
EPS8L1, SMAD4, SLC49A4, SLC26A11, SLC2A6, HTATIP2, TMEM120A, OLR1, C2CD3, NELFB, PIGV, DDIT4, ZCCHC2, PSMD1, USP18, GYPC, RSRC2, MPP2, POR, NFKBIA, MON1B, TNC, FOXJ3, PPA1, ADORA2A,
CFB, THBS4, CP, IER5, EVA1B, ZRSR2, PPM1H, CHPF, ZNF558, NOD2, ERICH1, XKR8, CARHSP1, SATB1, PGD, OTUD5, HEG1, PPP4R2, ZNF384, PKP4, PDE7A, UNC5B, SLC30A1, DTX2, SMAP1,
RAP2B, DNASE1L3, ZNF821, CCNT1, APOOL, TMCO6, ACSL5, PCGF5, LRRC59, JDP2, UPP1, MPC1, FABP5, ETS2, CPSF6, NFE2L2, PSMB7, STAT2, PPP1R15A, PRAG1, CPD, PSMB6, PIM2, SNX4, SLC9A8,
ZNF76, GADD45B, GNA13, CXCR4, FURIN, SLC6A8, SSX2IP, LGALS9, TMTC2, ARL5C, MARK4, PLPP3, AK7, RPS27A, NFKB2, CYBB, BRPF3, C11orf24, ARHGAP35, PIM3, IL15, CA2, TIMP1, CD14, IL12B,
MYBPC3, TLR1, PMPCB, NFKBIZ, LRRC8D, TRIM56, SPECC1L, RILPL2, MAFA, CXCL9, DNAH2, PFKFB3, TAF7, CD81, NDRG1, TAPT1, PMP22, SAFB2, SLC38A7, TSHZ1, DNMT3L, CYTIP, IFT57, AGO1, MEX3C,
PPP3CC, PGAP2, FPR2, MTHFR, USP47, COG4, SNTB1, RGL1, OR5A1, PDPN, TSSK6, ZFAND5, GAB1, SYT7, MYLIP, POU3F1, UBE2J2, ANKRD50, PTGER4, DTNB, CLEC4D, HBP1, HOOK2, RBM15, CD200,
RNF149, TNIP1, RUNX3, HCK, DUSP2, PROCR, CHCHD2, PLK3, SAP30, PER1, AFF1, SLC41A1, ISG20, SMARCE1, SOS1, FMN1, SLPI, LHFPL2, ZC3H12A, UBXN4, SGIP1, MIP, CASZ1, CSF1, RNF38,
CPEB4, AREG, ATG4D, SNX27, DOCK4, TSPAN5, ITGAL, RASGEF1B, VCP, BST2, PLCXD2, LZTFL1, RIGI, ARPC5, SFMBT1, SPDEF, MYO18B, PLXNC1, FBXO42, MILR1, MITF, CHCT1, ANKRD24, DLL4, NUDT17,
DPY19L3, SIPA1L2, REL, PPP2R5A, KCMF1, WBP2, PWP1, STIP1, ZBTB21, SERPINB2, DENR, JADE2, C9orf43, CCDC71L, AK4, ATP2B4, GRIN3A, GARIN4, SMIM3, PPM1B, ID2, DUSP1, GPR152, CRIPTO, PLEKHA4,
PSMC1, AKNA, PI4K2B

Decreased expression (1131):
SCARB1, NEK9, MMUT, SETDB1, FXYD5, MANSC1, TRAPPC12, BCOR, COXFA4, TOMM40L, ADCY7, KMT5C, KIAA0930, TADA2A, SDF2L1, KLHL6, TNFRSF13B, TMEM106A, SNX9, CD9, PTPRA, CNN3, LRRFIP1, PNPO, DNA2,
ZNF518B, RGS2, MCCC2, NDUFS6, POLH, PPP6R3, SHTN1, CTNS, DPEP2, BIN1, SARAF, PHACTR2, ECT2, SLC2A9, CAMK2G, MPI, EXOSC8, RHOBTB2, APOBR, NUDT19, PGBD5, MCTP1, DFFA, EEIG1, ARPP19,
PRPF19, UQCRC2, MCM5, SLAMF9, INTS6L, TICRR, SIGMAR1, PATZ1, EXOC8, STAT1, SUMF1, ELOVL6, DTD1, AHRR, TMED3, GLIPR1L2, RPA1, SMC2, CLEC7A, BTBD6, ELP3, PELI2, PALD1, AURKB, ALDOC,
ARAP2, KLC4, GAPT, FLI1, PPA2, NUP155, MLLT3, SLC50A1, PAK1, FAM168B, SYT11, RNF187, SFXN5, POLE, EEPD1, ATF6, OSBPL9, STARD3NL, ANTXR2, CAP1, SFT2D2, ATP8B4, ARHGAP19, EPB41L1, TMEM185A,
RPL3, ZNF287, ANLN, TPRG1L, INPP5D, MCCC1, CTNNBIP1, SEPTIN6, KIF23, POLA2, TMEM86A, PLK1, BBS9, SLK, LIFR, VPS13B, FRMD4B, TTC27, PDHA1, EMP2, SYNRG, TACC1, FCRL2, PTPN7, SORD,
ARHGDIB, MRPL22, PROS1, NUSAP1, RRM2, CCND1, RCBTB1, POLK, FADS2, TLE4, SEPTIN8, IL10RA, TRIM24, C1orf21, CEBPA, COQ2, TMEM229B, DSTYK, PWWP3A, DNAAF10, GAMT, EXOC3, TRAF3IP3, HM13, DBI,
TOP2B, CBY1, RUFY1, TANC2, DHRS1, KNTC1, TBC1D2, SLC10A7, KLF10, CDK1, PRKAG1, KLF13, TMX2, RAPGEF6, CD180, DNAJC9, SMAGP, FBXW10, ACAA2, NIPAL3, CEP68, CLIC1, GMNN, MTMR4, GPR150,
PRPF8, HGF, MCM3, TOMM5, PKD2, NAAA, S100A4, UBE2C, CDCA3, GM2A, EIF3H, COMT, CTDSP2, FLT3LG, GART, TTC13, EXOSC7, RPL22, NUP205, ECHS1, ARL2BP, AKAP11, LIMD1, CCNA2, CYP20A1,
RASGRP3, PPARG, QDPR, EML4, MRC1, KIFAP3, MESD, DIS3L, SSRP1, KCNA4, PIGK, AAGAB, HHEX, FH, SLC66A3, ALDH18A1, MFSD6, DYNC2I1, NHSL2, HAVCR2, MMS22L, LMAN1, SLC25A23, STARD9, PLPP2,
NAT10, PPP1R9B, NDUFS2, OLFM1, LY6E, AKR7A2, CD93, TIFAB, CLCC1, OTULINL, APLP2, CDCA8, ZMAT3, MAVS, IPO9, CIRSR, GNPDA1, TSC22D3, CCN3, RAD50, NT5C2, ARL6IP5, FADS1, SEC11A, ESPL1,
PPEF2, LTB4R, HACD4, TRPV2, GALC, CKS1B, SMARCA2, MTSS1, ASH2L, RAD51, NCOA1, ACTR8, NRP1, LMAN2L, PLEKHB2, PES1, RCAN3, MBTPS1, TEP1, HMBS, TNFSF10, ATRN, HFE, TGFBI, KIF5C,
MTRF1, CCNB1, CELF2, MRPS27, EVI2B, BIRC5, HDAC9, REEP5, EXOC6, PIK3IP1, UNC13A, SRPK2, ZNF395, PPFIA4, PPIH, ATP23, NCAPH, QPCT, EIF4E3, TXNDC16, EEF1AKMT1, DAPK1, SNAP29, PARP1, CDC6,
TRMT6, RNF167, EIF4B, PA2G4, SMIM24, PHYH, MDH1, ITM2B, TRUB1, HEXA, IDH3B, APEX1, GALK2, FTSJ3, MVB12B, IL21R, HEATR5A, TBC1D4, ALG5, MYO5A, TMEM254, PRKD3, TARS1, RPL31, UHRF1,
SUOX, GTF3C5, HSD17B11, SYNE1, CREB3, SCP2, TSPAN32, LSM2, ANK2, DDB1, COLGALT1, GUSB, AUNIP, CTNNA1, COMMD10, ATAD2, GLCE, ACOX3, FGGY, ELAC2, PEA15, SLC25A45, LIG1, FKTN, RASSF5,
DHCR24, RAI14, DNMT1, KLHL20, RPS23, HNRNPR, CDC20, ETV5, ERCC6L, GTF2I, DPY30, BID, PRKAR2A, TM9SF1, LRRC40, RFC5, DHRS7, PPP1R26, GTF3C2, IRAG2, TNFAIP1, NIN, FYRD1, GNG7, INTS10,
PITPNB, GALNT10, TIAM1, HADH, DTL, B3GNT3, AGA, EI24, SLC37A2, SMPD4, CADM1, KIF5A, MRPS35, ANAPC15, RGMB, FDX2, FMNL1, MYCBP2, GDPD5, ASAP1, UROD, NUCB2, PRKCH, TRAPPC1, ALMS1,
CHD9, RAB3D, ZCCHC24, STIM1, GPR155, ARHGAP9, EEF1B2, ZFYVE28, LBH, DNASE2, MTR, CIITA, SGO2, CNIH1, NAGK, OXCT1, DDI2, GCSH, TMEM176B, CAMK1D, E2F2, EXTL3, IL6ST, SDAD1, EXT2,
TFAP4, GCNT1, DNAJC18, HEMK2, CENPQ, POLA1, SDCCAG8, OSTM1, ADH5, CD5L, ALDH9A1, PTGS1, FAM78A, PARP3, POLE3, FUCA2, IQGAP2, TRMT2B, NEK6, MRPL42, DDX31, METAP1D, CEP19, RASAL3, ACOX1,
NSL1, TBXAS1, AGAP1, ABHD12, NDRG3, AP1B1, RASSF2, PMVK, ATM, RPIA, PIP4K2A, FAM149B1, PLAC8, HUS1, ZMYND8, AMER1, WIPF1, DSE, WDR13, DOCK1, CACNA1A, FTO, PDGFC, PACC1, TARS2,
PRR11, PCED1B, RPAP3, ADAM19, KARS1, HELQ, DAPP1, KIF13B, SASH3, SYP, GPN1, RAB19, MRPL28, ATIC, IL18RAP, PCDH10, GALNT4, SESN3, NIF3L1, RRM1, TROAP, CNPY2, FAM168A, DPAGT1, MYH10,
LPAR5, STRADB, MRPS2, NQO2, LRRK1, CFH, CEP120, MORN2, XTBD1, UBASH3B, KDELR1, SRSF5, SLC25A16, IDS, GNA15, RPUSD4, CERS5, BRCA1, ADIPOR2, RNF144B, BUB1B, FAABTP, KYAT3, ARRB1, SEPTIN9,
FIG4, PPP2R5C, GTPBP10, CEP85, SLC5A11, RSU1, TOPBP1, SNX5, RPN1, DAB2, MTHFD1, DHX29, ZDHHC9, WDR3, PDGFB, HPSE, PHB1, CCDC69, ANXA3, ASNS, KIF13A, NSMCE4A, IDH1, KIAA0513, MSH2,
GNG2, XNDC1N, EBP, PCCB, CD300LF, EOGT, BMAL1, ENTPD1, RFC1, SREK1IP1, DENND2D, MED22, PLEKHG3, VPS13C, RNPEP, TOP2A, AURKA, WDR11, BRIP1, MICAL2, CD99L2, SLC25A4, STAMBPL1, ADI1, CROT,
KDM2B, BLVRA, VILL, PLXNA2, QARS1, WDR7, UTP14A, STN1, ZBTB38, ATOSA, SPP1, RACGAP1, TNFRSF21, AKR1B1, SCLY, PGAP6, PLAU, NUDT7, PLEKHA1, SFXN3, CASP2, KIT, POGLUT3, LTA4H, NDUFAF5,
WLS, CSF1R, CYB5R1, ZNF146, SLC39A10, TM2D2, TMEM43, C16orf54, CUX1, HSD3B7, NCOA3, GOT2, EPHX1, NSF, JPT2, MCM2, RCBTB2, IQGAP3, RAB3IL1, ACCS, INTS9, AIG1, NEURL1B, COX7A2L, NUTF2,
PSPC1, CFAP68, SIAE, TSNAX, CCPG1, PTPN22, FECH, FLT1, POMT1, SLC43A2, PLPP5, SDHA, ADSS1, SPC25, EIF4EBP2, GTF3A, FUCA1, RNASE6, FNBP1, SLC35B4, CTTNBP2NL, PARVG, TGFBRAP1, TMEM126B, TIMP2,
MAP3K3, TMTC4, RASA3, NDUFA9, ARHGEF6, TGFBR2, CRIP1, NCAPD2, ZMPSTE24, LBR, PPAT, DPH6, NMRAL1, TBC1D31, NF2, LARP7, METTL8, TRAPPC11, CCSAP, CARD6, HINT1, KIAA0586, TAF4B, CDCA5, GARS1,
ALS2CL, PDLIM5, FUT4, BPGM, RELL1, GSN, RGS10, NBAS, PITHD1, HOXA4, WDR44, MLEC, RILP, L1CAM, USP48, UBL3, ATP6AP1, VGLL4, MAP4K1, IDH2, IDH3G, UTP20, FKBP1B, MIPEP, MRPS25,
SLC35B1, PCDHA6, CLN6, TDP1, CS, DUSP10, CTSL, QRSL1, GALM, MTMR1, KCNK6, POLR2G, EPS8, SS18, S100A13, SKA2, BLTP2, SDR42E1, LY86, FER1L5, SGMS1, ALG8, ADGRE5, ASF1B, RSRC1,
PITPNA, DOCK2, SLC23A2, PRODH, LGALSL, RPL10, MYO18A, EXO5, SORT1, CDC45, YARS1, SMIM14, PFAS, KIF2C, PHKA1, VRK1, SLC25A30, BCS1L, SLC1A5, FANCA, IL12RB2, NDC1, MAN2A2, C1orf54, ABCG2,
RAD51AP1, SCAMP5, LARGE1, PDIA4, CYB561A3, HMBOX1, DDOST, P2RY12, LDAH, NAA60, TBC1D8, ANO6, MASTL, ANAPC16, ABCC3, NFATC2, MIA3, DKC1, P2RX7, TLE6, ANKRD40, ABCA9, SNAPC5, DGLUCY, ITPR1,
NUP85, RPS4X, FOXM1, TMBIM1, MATK, MPRIP, GLO1, SAE1, CENPO, CREB3L2, ITPRIPL1, TSR1, CDC25B, TUBA1A, TOR1B, HIP1, MFAP3, DNAJC28, IVNS1ABP, ELP2, DICER1, TTC5, MYOF, DGCR8, COMMD8,
NRG2, TCF7L2, NOSTRIN, AAAS, TM6SF1, C1QBP, CTBS, CAPN2, LMO2, DMPK, CIT, GGA2, IDNK, LSM6, PRDX3, FIGNL1, ADORA3, CHRM3, SDHD, CHAF1B, NEK2, GLG1, TAGLN2, INTS3, DEF8,
MRPL49, PLP2, IARS1, C1RL, IDH3A, ANAPC5, TXNDC5, MAP3K9, NUP107, EFR3B, FGD4, KANK3, TIPIN, MCM6, ANXA2, FAM174A, CRKL, AGK, RASGRP4, TMEM177, FES, PCYT1A, ATP8A1, RPL4, IFNGR1,
PFKM, NOP16, ZDHHC3, ANKRD46, LPL, GLE1, HIRIP3, DHRS9, LRRK2, TRH, DEXI, AIMP1, NDC80, CPPED1, IFT172, FERRY3, EXOC4, ASAH1, PLXDC2, TMEM154, BCAS2, MIA2, CYP27A1, NBDY, PYGL,
FOXN3, TPCN1, FARSB, ZNF217, ENDOD1, ILK, BCAR3, ILF2, NLRP1, PALB2, PLA2G15, CDC42EP3, NFAM1, SOAT2, PRCP, MBP, SPAG5, SESN1, MDP1, RPL32, TM4SF1, ARHGAP18, MRPL3, DECR1, HDAC6,
MRPL40, HRH2, TK1, ADA, FGD6, WAS, MCM7, ZMYND11, CTSB, WASHC5, VMA22, BZW2, FBP1, MTG1, PLD1, SLC45A4, ATXN10, ESM1, NEURL3, GANC, HMGB1, ACOT11, NARS1, EBPL, MAPK14,
FCGR1A, ARL11, ZNF692, DNAJC19, MAN2B1, NELFCD, PCDH7, RMND1, CD300LB, SERINC3, STX7, ENC1, WDR41, GMPR, RAB7B, ACAT1, INTS7, ACADVL, SLC9A9, MMS19, CKAP2, DPM1, PLCB2, MTO1, PHF14,
ASB8, CD300A, PRR5L, DOCK8, CENPP, FAM219B, PHKA2, MCM4, ATRAID, PLD4, MRPL51, ITGA8, PHF19, NNMT, DOCK5, FRRS1, ALOX5AP, HYCC1, CTSD, TMEM208, BIN3, S100A10, HASPIN, MEF2A, MANBA,
ABHD2, GLUD1, SVIL, MXD4, SLCO2B1, STING1, SLC29A3, RNASE4, GPR160, AK3, ARPIN, TCF19, DHCR7, PRKAG2, TSPYL4, SELENOP, CYSLTR2, ABHD4, PFKFB4, DDHD2, TXNIP, NR1D2, GPHRA, RARS2, H6PD,
PCYOX1, TP53TG5, KIF20A, DIPK1A, LPIN2, RIOX1, ORAI3, NRIP1, ERP29, HAUS1, UGGT1, GRAP2, CD84, EEF2K, DDX46, GNG11, FLG, RECQL, HSDL2, FOLR2, OTOS, SMYD2, MRPL35, PRC1, PPT1,
CFAP298, CLEC9A, SLC43A3, ECH1, FNTA, HSD17B4, TMEM260, USP39, TMEM147, IRF2, ERC1, NUDT5, MARVELD1, NOLC1, DHX57, BOLA3, FAM131B, PTPRO, MEF2C, SLC9A7, DIP2B, CRYL1, ENGASE, PKIB, SLC8A1,
FUNDC1, ACO1, PPP3CA, TPP1, PLSCR3, ECI1, TMEM150B, CCDC93, GPR146, STX17, ZFP36L1, KAT14, AP1AR, AKAP1, RGS19, SLC46A3, KIF22, CTSH, ST8SIA4, ARFGEF3, PPP1R21, XXYLT1, ESYT2, TSPAN14, NUDT2,
MGST1, KLRK1, EIF2AK3, PNPLA7, KLF2, C6orf89, KNSTRN, IDE, SECISBP2L, SLC12A7, TRIAP1, TYROBP, CPT1A, TRIM68, CTNND1, CENPA, CCNB2, CAMK1, KHDC4, STMN1, MARS1, MRPL13, ARHGAP1, NFATC1, FAM234A,
IL16, BTN2A2, GATM, RAD54L, PPM1M, LAT2, DAGLB, NUP160, WARS1, CLPTM1L, GLUL, GALNT2, UTP25, CLMP, CFAP57, OSGEP, IL6R, PCNA, GPD1L, CCR2, CNPY4, TUBE1, WDR12, ACADM, MMP19,
LEPROT, ADD1, C1QTNF12, RORB, TACC3, TCEANC2

Set: GSE148510_3_v_2_bmal1_mouse
wt ifng bone marrow derived macrophages primimg interferon gamma primed subsequent stimulation wild type strain c57/bl6 vs bko m1 8h bone marrow derived macrophages primimg interferon gamma primed stimulated lipolysaccharide myeloid bmal1 ko strain c57/bl6 (RummaGEO, )
Study: GSE148510
Link: https://rummageo.com/term-search?q=GSE148510
